Organism: Mus musculus
Source: Enrichr library RNAseq Automatic GEO Signatures Mouse
Set type: genes differentially expressed between conditions of a GEO RNA-seq study

Up-regulated or higher (250):
Gabbr1, Rnf144b, Crabp1, Vim, Prrg3, P3h2, Hyal2, Frmpd1, Colgalt2, Pabpn1, Cldn5, Gm15427, 2310033P09Rik, Slc30a1, Palmd, Dad1, Sft2d2, P3h3, Gm10146, Rgs3, Ptms, Rnaset2a, Dnajc22, Flt4, Ppig,
Bst1, Arf3, Nacc1, Sult1e1, N4bp3, Sprr2f, Map3k10, Rasl10a, Npr3, Iffo2, Mark1, Dhh, Mmp23, Slc35a4, Ppp1r12c, Srek1ip1, Chst15, Cirbp, Hs3st4, Abi3, Pcdhgb6, 1110038F14Rik, Wbp1, Arap3, Inpp5d,
Hoxb3, Pou2f2, Xpa, Tspan2, Nfic, Mex3c, Ptpn1, Fam204a, Rflnb, Msrb3, Cfap43, Ctnnb1, Arhgap27, Phlda3, Sprr2d, Unc45b, Znrf1, Fkrp, Id4, Evl, Zfp703, Sh3bp2, Arpin, Apold1, Map7d3,
Robo2, F11r, Synpo, Prxl2a, Ifi44, Cpa2, Clvs1, Eng, Babam1, Rplp1, H1f0, Zrsr2, Uck2, Galnt2, Ece1, Nppb, Bola3, Slfn2, Atn1, Trir, Pmepa1, Ptch2, Mal2, Pkig, Wrnip1,
Ppp2r5b, Zfp414, Irf2bp1, Ppp1r9b, Ca14, Llgl1, Clip4, Tm4sf1, Shisa5, Cfap36, Pcsk1n, CAAA01147332.1, Pdzd2, Tspan6, Hoxb9, Itga11, Cnga1, Emp3, Sox17, Scand1, Nr1h2, Crispld2, Cftr, R3hdm4, Msn,
Ifngr2, Tmem132e, Serpinb11, Tcn2, Ltbp3, C1qtnf1, Ecscr, Klc2, Igfbp5, Fam110a, St8sia6, Tbkbp1, Bcl6b, Raet1e, Zfpl1, Rtkn, Rhbdl2, Ttyh1, Sbk1, Dgcr2, Impdh1, Cacna1b, Ly6e, Aig1, Mast3,
Zfp524, Dpysl3, Pkn3, Mmrn1, Prom1, Llph-ps2, Gask1b, Sox11, Trim13, Chst2, Upf3b, Itga3, Dyrk1b, Crtap, Pax8, Ripk3, Hoxb7, Ncam1, Lsr, Pxylp1, Cttnbp2, Grap, Ccdc124, Taok3, Ppt2,
Snrpf, Mrps34, Nfkbie, Fam13c, Mtcl1, Cdh2, Alox5, Parm1, Tamalin, Cep41, Tspan13, Slco3a1, Epn1, Mex3a, Ino80b, Gusb, Plagl1, Agrn, Rnaseh2c, Adamts4, Lratd1, Kdr, Adrm1, Zfp771, Ntrk2,
Kank3, Wnt2, Scaf1, Tmem198b, Spred3, Stk32a, Ackr2, Inhbb, Macir, Sfrp5, Ramp3, Lypd1, Misp, Rps6ka4, Mapk7, Tspan3, Marcksl1, Lama3, Tsc22d4, Gap43, Prl7c1, Rnf187, Fam174b, Anp32a, Trp53,
Dmkn, Ccdc85b, Crebzf, Klhdc8a, Fzd6, Rasip1, Tm9sf1, Gna14, C3, Lpcat4, Sox13, Casp8, 2200002D01Rik, Ppp6r1, Jam2, St3gal1, Prl2c1, Tbc1d8, Nlk, Ssb, Adamts1, Bzw2, Mpzl1, Gprc5a, Casp7

Down-regulated or lower (249):
4930521O11Rik, Abhd6, Acp7, Adcy7, Adgrg6, Agps, Akap5, Amot, Amy1, Aoc1l1, Apbb1ip, Arhgap18, Arhgef6, Asap1, Atp6v0a4, Atxn10, AU015836, Baiap2, Bbx, BC016579, Bclaf3, Bend4, Bglap3, Bltp1, Braf,
Capn1, Casz1, Ccdc117, Ccdc170, Ccl27a, Cd83, Cdc73, Cdcp1, Cep70, Cfh, Chdh, Chrdl2, Cipc, Cited2, Cmklr2, Copb1, Cpxm1, Crtam, Cry1, Crybg3, Csprs, Csrnp2, Ct45a, Cul4b, Cul7,
Cxcr2, Cyria, Dhrs9, Dip2c, Dlg3, Dnajb1, Dnase1l3, Dock11, Dsp, Edrf1, Eif4e3, Endou, Epg5, Eps15, Esrrb, Exoc3l4, Faf1, Fam110b, Fam78b, Fchsd2, Fech, Fem1b, Fgd1, Flvcr2, Fnip2,
Foxo4, Frk, Frmd4a, Fyttd1, Gab1, Gabra3, Galnt7, Gcnt1, Gfpt1, Ghrh, Glrp1, GM10040, Gm10693, Gm2011, GM20388, Gm20784, Gm21378, Gm21985, Gm6055, GM9864, Gnl3l, Golph3l, Gpr155, Grem2, Grhl2,
Gsn, Gucy1a1, H2-M9, Hbb-bh1, Hcfc2, Hdac6, Herc4, Hk2, Hsd17b2, Il17rb, Inpp4b, Invs, Ipo5, Irs3, Itgb4, Jade3, Kcnk6, Kcnq4, Khdc1b, Kif24, Klhl13, Kndc1, Kpna3, Krt8, Lars2,
Lcor, Ldhb, Ly6k, Maea, Map4k5, Mctp2, Mgat4a, Mgl2, Mical2, Micall2, Mief1, Mob3a, Mta3, Mtf1, Mtmr7, Myo5b, Ndrg2, Nek6, Ngef, Nmt2, Noct, Nopchap1, Nos2, Nrk, Ntn1,
Numb, Nup62cl, Nxf7, Osbpl2, Otoa, Pabir2, Paip2b, Parvb, Pate11, Pate12, Pde10a, Pde1b, Pdgfrb, Peg3, Pgap1, Phlpp2, Pik3cb, Pkp2, Pkp3, Plch2, Plekha2, Plekhh1, Plet1, Ppp2r3a, Pramel13,
Prkci, Prl2b1, Prl2c3, Prl2c5, Prl7a1, Prl8a1, Prom2, Prrg4, Prss12, Psd4, Psg20, Pwwp4a, Pygl, Rab3gap1, Rab6b, Ralgds, Rasal1, Rasd1, Rasgef1b, Ripk4, Rmdn2, Rpl7, Sack1g, Satb2, Sdk2,
Senp5, Sesn1, Sfrp1, Sgce, Sh3bgrl2, Shroom4, Slamf6, Slc12a2, Slc25a48, Slc26a2, Slc36a1, Slc38a4, Slc38a6, Slc4a8, Snap29, Snx10, Snx30, Spire1, Spn, Spon2, Spta1, Spty2d1, Ssh1, Sun1, Taf7,
Tbc1d2, Tcfl5, Tdrd7, Tex10, Tfpi, Tgm2, Tmem108, Tns4, Trim36, Uba6, Ube2q2, Ubtd2, Uevld, Unc13d, Usp15, Vps8, Wdr62, Xlr5a, Pex1, Zfp345, Zfp36l3, Zfp42, Zfp51, Zfx

Set: Age-Associated Changes Uterus Decidua GSE98901 3
Study: GSE98901
